Organism: Homo sapiens
Source: DSigDB
Evidence: expression signature from Connectivity Map microarrays

Down in HL60 cells (4):
COG5, EGR1, ETNK1, RIT1

Up in HL60 cells (18):
RPL37A, ABO, UTP14A, SIX3, PTGER3, GABBR2, SPTLC3, NCKAP1L, PBRM1, POLH, TFAP2A, CPN2, NF2, PRB1, AZGP1, ALDOB, IFT74, KCND3

Down in PC3 cells (2):
DHX9, LINC00273

Compound: dicoumarol
